Gene list: florfenicol-6460
Species: Homo sapiens
Database: Enrichr library Old CMAP
Set type: genes differentially expressed after treatment with a drug or compound
Resource: http://www.broadinstitute.org/cmap/

Up-regulated or higher (100):
- ACTN2 (actinin alpha 2)
- ADAM22 (ADAM metallopeptidase domain 22)
- ADH7 (alcohol dehydrogenase 7 (class IV), mu or sigma polypeptide)
- AJAP1 (adherens junctions associated protein 1)
- APOA1 (apolipoprotein A1)
- AQP1 (aquaporin 1 (Colton blood group))
- ARL4D (ARF like GTPase 4D)
- ATPAF2 (ATP synthase mitochondrial F1 complex assembly factor 2)
- CARD9 (caspase recruitment domain family member 9)
- CBFA2T2 (CBFA2/RUNX1 partner transcriptional co-repressor 2)
- CCNK (cyclin K)
- CDK3 (cyclin dependent kinase 3)
- CELP (carboxyl ester lipase pseudogene)
- COMP (cartilage oligomeric matrix protein)
- CRYGC (crystallin gamma C)
- CSF1 (colony stimulating factor 1)
- CSF2 (colony stimulating factor 2)
- CYP26B1 (cytochrome P450 family 26 subfamily B member 1)
- CYP2C9 (cytochrome P450 family 2 subfamily C member 9)
- DCBLD2 (discoidin, CUB and LCCL domain containing 2)
- DENND3 (DENN domain containing 3)
- DUX4L8 (double homeobox 4 like 8 (pseudogene))
- EDA (ectodysplasin A)
- FLJ11292
- FOXL1 (forkhead box L1)
- FSTL4 (follistatin like 4)
- FZD5 (frizzled class receptor 5)
- GAS6 (growth arrest specific 6)
- GNA14 (G protein subunit alpha 14)
- GPM6B (glycoprotein M6B)
- GPR27 (G protein-coupled receptor 27)
- GSAP (gamma-secretase activating protein)
- HCG4 (HLA complex group 4)
- HFE (homeostatic iron regulator)
- HOXA2 (homeobox A2)
- HRG (histidine rich glycoprotein)
- HROB (homologous recombination factor with OB-fold)
- IGFBP5 (insulin like growth factor binding protein 5)
- IL16 (interleukin 16)
- IL1R2 (interleukin 1 receptor type 2)
- IRF4 (interferon regulatory factor 4)
- ITGB4 (integrin subunit beta 4)
- ITIH2 (inter-alpha-trypsin inhibitor heavy chain 2)
- JPH3 (junctophilin 3)
- KANK1 (KN motif and ankyrin repeat domains 1)
- KANSL3 (KAT8 regulatory NSL complex subunit 3)
- KCNAB1 (potassium voltage-gated channel subfamily A regulatory beta subunit 1)
- KCNJ15 (potassium inwardly rectifying channel subfamily J member 15)
- KCNJ5 (potassium inwardly rectifying channel subfamily J member 5)
- KIF21B (kinesin family member 21B)
- KSR1 (kinase suppressor of ras 1)
- LAMB4 (laminin subunit beta 4)
- LINC03124 (long independently transcribed non-coding RNA 3124)
- LOC100293440
- LOC150759
- LRP2 (LDL receptor related protein 2)
- LY6G6C (lymphocyte antigen 6 family member G6C)
- LY9 (lymphocyte antigen 9)
- MAOA (monoamine oxidase A)
- MAPK11 (mitogen-activated protein kinase 11)
- MAX (MYC associated transcriptional regulator X)
- MS4A6A (membrane spanning 4-domains A6A)
- MST1 (macrophage stimulating 1)
- MUC6 (mucin 6, oligomeric mucus/gel-forming (gene/pseudogene))
- NAA80 (N-alpha-acetyltransferase 80, NatH catalytic subunit)
- NPY2R (neuropeptide Y receptor Y2)
- NR0B1 (nuclear receptor subfamily 0 group B member 1)
- OSBPL10 (oxysterol binding protein like 10)
- PAX2 (paired box 2)
- POPDC3 (popeye domain cAMP effector 3)
- POU2F2 (POU class 2 homeobox 2)
- RBP4 (retinol binding protein 4)
- RGS12 (regulator of G protein signaling 12)
- RNF17 (ring finger protein 17)
- SGCE (sarcoglycan epsilon)
- SKAP1 (src kinase associated phosphoprotein 1)
- SLC16A3 (solute carrier family 16 member 3)
- SLC2A3 (solute carrier family 2 member 3)
- SLC9A3 (solute carrier family 9 member A3)
- SLCO2B1 (solute carrier organic anion transporter family member 2B1)
- SMAD6 (SMAD family member 6)
- SMR3A (submaxillary gland androgen regulated protein 3A)
- SPP2 (secreted phosphoprotein 2)
- SPTBN2 (spectrin beta, non-erythrocytic 2)
- ST6GAL1 (ST6 beta-galactoside alpha-2,6-sialyltransferase 1)
- TASL (TLR adaptor interacting with endolysosomal SLC15A4)
- TMEM63A (transmembrane protein 63A)
- TNFRSF9 (TNF receptor superfamily member 9)
- TRMT44 (tRNA methyltransferase 44 homolog)
- TSNAXIP1 (translin associated factor X interacting protein 1)
- UBA6 (ubiquitin like modifier activating enzyme 6)
- VPS13D (vacuolar protein sorting 13 homolog D)
- VPS53 (VPS53 subunit of GARP complex)
- WWOX (WW domain containing oxidoreductase)
- ZBTB20 (zinc finger and BTB domain containing 20)
- ZFP36L2 (ZFP36 like 2 zinc finger CCCH-type)
- ZNF197 (zinc finger protein 197)
- ZNF345 (zinc finger protein 345)
- ZNF493 (zinc finger protein 493)
- ZNF606 (zinc finger protein 606)

Down-regulated or lower (100):
- RIPK1 (receptor interacting serine/threonine kinase 1)
- PRKAR2B (protein kinase cAMP-dependent type II regulatory subunit beta)
- LHX6 (LIM homeobox 6)
- CYP2J2 (cytochrome P450 family 2 subfamily J member 2)
- GUCY1B2 (guanylate cyclase 1 soluble subunit beta 2 (pseudogene))
- LHFPL2 (LHFPL tetraspan subfamily member 2)
- ZNF408 (zinc finger protein 408)
- CHST10 (carbohydrate sulfotransferase 10)
- WDR4 (WDR4 tRNA N7-guanosine methyltransferase non-catalytic subunit)
- GNA13 (G protein subunit alpha 13)
- NEAT1 (nuclear paraspeckle assembly transcript 1)
- SUV39H2 (SUV39H2 histone lysine methyltransferase)
- SNAI2 (snail family transcriptional repressor 2)
- NPY5R (neuropeptide Y receptor Y5)
- OPA3 (outer mitochondrial membrane lipid metabolism regulator OPA3)
- PRRG4 (proline rich and Gla domain 4)
- FSD1 (fibronectin type III and SPRY domain containing 1)
- FBXW7 (F-box and WD repeat domain containing 7)
- MED31 (mediator complex subunit 31)
- HOXC10 (homeobox C10)
- USP27X (ubiquitin specific peptidase 27 X-linked)
- STON1 (stonin 1)
- EFNA3 (ephrin A3)
- LRRC61 (leucine rich repeat containing 61)
- CYP2R1 (cytochrome P450 family 2 subfamily R member 1)
- AMH (anti-Mullerian hormone)
- DDIT3 (DNA damage inducible transcript 3)
- RHPN1-AS1 (RHPN1 antisense RNA 1)
- ZSCAN26 (zinc finger and SCAN domain containing 26)
- METTL25B (methyltransferase like 25B)
- LOC100131532 (uncharacterized LOC100131532)
- ZNF862 (zinc finger protein 862)
- CYB5R4 (cytochrome b5 reductase 4)
- BPNT2 (3'(2'), 5'-bisphosphate nucleotidase 2)
- B3GNT2 (UDP-GlcNAc:betaGal beta-1,3-N-acetylglucosaminyltransferase 2)
- ARHGEF26 (Rho guanine nucleotide exchange factor 26)
- USP6NL (USP6 N-terminal like)
- ZNF136 (zinc finger protein 136)
- ODZ3
- AMT (aminomethyltransferase)
- ZNF428 (zinc finger protein 428)
- KPNA4 (karyopherin subunit alpha 4)
- C10orf95 (chromosome 10 open reading frame 95)
- DAPP1 (dual adaptor of phosphotyrosine and 3-phosphoinositides 1)
- ZNF492 (zinc finger protein 492)
- LSM14B (LSM family member 14B)
- BAG4 (BAG cochaperone 4)
- TMEM184C (transmembrane protein 184C)
- EAF2 (ELL associated factor 2)
- LRRC42 (leucine rich repeat containing 42)
- PIM1 (Pim-1 proto-oncogene, serine/threonine kinase)
- LIME1 (Lck interacting transmembrane adaptor 1)
- PAIP2B (poly(A) binding protein interacting protein 2B)
- RPRD2 (regulation of nuclear pre-mRNA domain containing 2)
- CNNM4 (cyclin and CBS domain divalent metal cation transport mediator 4)
- SCML2 (Scm polycomb group protein like 2)
- ABI3BP (ABI family member 3 binding protein)
- GLI3 (GLI family zinc finger 3)
- CRY1 (cryptochrome circadian regulator 1)
- BEX4 (brain expressed X-linked 4)
- RNF2 (ring finger protein 2)
- ARHGAP45 (Rho GTPase activating protein 45)
- SAV1 (salvador family WW domain containing protein 1)
- RGS17 (regulator of G protein signaling 17)
- SSPN (sarcospan)
- FAM30A (family with sequence similarity 30 member A)
- FURIN (furin, paired basic amino acid cleaving enzyme)
- HOXB2 (homeobox B2)
- SLC12A8 (solute carrier family 12 member 8)
- KLHL21 (kelch like family member 21)
- CRYBB2P1 (crystallin beta B2 pseudogene 1)
- TPT1P8 (TPT1 pseudogene 8)
- NR1H3 (nuclear receptor subfamily 1 group H member 3)
- CPAP (centrosome assembly and centriole elongation protein)
- ADM (adrenomedullin)
- NPTX1 (neuronal pentraxin 1)
- ZNF12 (zinc finger protein 12)
- UBXN8 (UBX domain protein 8)
- CEP97 (centrosomal protein 97)
- ODF2 (outer dense fiber of sperm tails 2)
- FAM204A (family with sequence similarity 204 member A)
- ARMCX2 (armadillo repeat containing X-linked 2)
- NPFFR1 (neuropeptide FF receptor 1)
- TOP6BL (TOP6B like initiator of meiotic double strand breaks)
- NECTIN3 (nectin cell adhesion molecule 3)
- OPRPN (opiorphin prepropeptide)
- ZNF35 (zinc finger protein 35)
- SYTL2 (synaptotagmin like 2)
- ASAP1 (ArfGAP with SH3 domain, ankyrin repeat and PH domain 1)
- ZNHIT2 (zinc finger HIT-type containing 2)
- SCAI (suppressor of cancer cell invasion)
- PLCG2 (phospholipase C gamma 2)
- SUGP1 (SURP and G-patch domain containing 1)
- DOCK1 (dedicator of cytokinesis 1)
- PLEKHO2 (pleckstrin homology domain containing O2)
- PCSK7 (proprotein convertase subtilisin/kexin type 7)
- EGFL7 (EGF like domain multiple 7)
- FAM53B (family with sequence similarity 53 member B)
- IRAK4 (interleukin 1 receptor associated kinase 4)
- GLS2 (glutaminase 2)
